Organism: Homo sapiens
Source: Harmonizome dataset Tahoe Therapeutics Tahoe 100M Perturbation Atlas
Set type: drug perturbation
Association: gene-drug perturbation associations by differential expression of gene following drug perturbation
Measurement: gene expression by RNA-seq

Increased expression (100):
- ENO1 (enolase 1)
- CEMIP (cell migration inducing hyaluronidase 1)
- MEF2A (myocyte enhancer factor 2A)
- PGK1 (phosphoglycerate kinase 1)
- TRIO (trio Rho guanine nucleotide exchange factor)
- MYOF (myoferlin)
- MYH9 (myosin heavy chain 9)
- STC1 (stanniocalcin 1)
- TMSB4X (thymosin beta 4 X-linked)
- CANX (calnexin)
- KRT17 (keratin 17)
- MSN (moesin)
- ASPH (aspartate beta-hydroxylase)
- LDHA (lactate dehydrogenase A)
- HSP90B1 (heat shock protein 90 beta family member 1)
- LAMC1 (laminin subunit gamma 1)
- MACF1 (microtubule actin crosslinking factor 1)
- HSP90AB1 (heat shock protein 90 alpha family class B member 1)
- ERO1A (endoplasmic reticulum oxidoreductase 1 alpha)
- MTSS1 (MTSS I-BAR domain containing 1)
- ANXA1 (annexin A1)
- KRT6A (keratin 6A)
- CUL4B (cullin 4B)
- ANLN (anillin, actin binding protein)
- KIAA1217 (KIAA1217)
- ESYT2 (extended synaptotagmin 2)
- FHIP1A (FHF complex subunit HOOK interacting protein 1A)
- ARRDC3 (arrestin domain containing 3)
- SLC5A3 (solute carrier family 5 member 3)
- CLU (clusterin)
- PDK3 (pyruvate dehydrogenase kinase 3)
- KDM3A (lysine demethylase 3A)
- PDE4D (phosphodiesterase 4D)
- KCNK1 (potassium two pore domain channel subfamily K member 1)
- CAMK2D (calcium/calmodulin dependent protein kinase II delta)
- SQSTM1 (sequestosome 1)
- TOP2A (DNA topoisomerase II alpha)
- EEF1A1 (eukaryotic translation elongation factor 1 alpha 1)
- NAMPT (nicotinamide phosphoribosyltransferase)
- FNDC3B (fibronectin type III domain containing 3B)
- AKAP13 (A-kinase anchoring protein 13)
- DYRK1A (dual specificity tyrosine phosphorylation regulated kinase 1A)
- UBA6 (ubiquitin like modifier activating enzyme 6)
- VCL (vinculin)
- SPAG9 (sperm associated antigen 9)
- RICTOR (RPTOR independent companion of MTOR complex 2)
- CENPF (centromere protein F)
- GOLGA4 (golgin A4)
- SLK (STE20 like kinase)
- KRT14 (keratin 14)
- FNIP1 (folliculin interacting protein 1)
- HERC3 (HECT and RLD domain containing E3 ubiquitin protein ligase 3)
- COPB1 (coat protein complex I subunit beta 1)
- FOXO1 (forkhead box O1)
- SQLE (squalene epoxidase)
- NPM1 (nucleophosmin 1)
- OGA (O-GlcNAcase)
- ZNF292 (zinc finger protein 292)
- DIAPH1 (diaphanous related formin 1)
- MAP4K4 (mitogen-activated protein kinase kinase kinase kinase 4)
- FAM13A (family with sequence similarity 13 member A)
- MKI67 (marker of proliferation Ki-67)
- SMG1 (SMG1 nonsense mediated mRNA decay associated PI3K related kinase)
- DST (dystonin)
- BZW1 (basic leucine zipper and W2 domains 1)
- LGR4 (leucine rich repeat containing G protein-coupled receptor 4)
- PSD3 (pleckstrin and Sec7 domain containing 3)
- HSPA5 (heat shock protein family A (Hsp70) member 5)
- DENND4C (DENN domain containing 4C)
- B2M (beta-2-microglobulin)
- TNIP1 (TNFAIP3 interacting protein 1)
- PTPRJ (protein tyrosine phosphatase receptor type J)
- ARL6IP1 (ARL6 interacting reticulophagy regulator 1)
- APP (amyloid beta precursor protein)
- MXI1 (MAX interactor 1, dimerization protein)
- IQGAP1 (IQ motif containing GTPase activating protein 1)
- ARFGEF2 (ARF guanine nucleotide exchange factor 2)
- RLF (RLF zinc finger)
- NRIP1 (nuclear receptor interacting protein 1)
- UBC (ubiquitin C)
- RPL11 (ribosomal protein L11)
- COPA (coat protein complex I subunit alpha)
- SOD2 (superoxide dismutase 2)
- PTK2 (protein tyrosine kinase 2)
- CALR (calreticulin)
- HELZ (helicase with zinc finger)
- ASAP1 (ArfGAP with SH3 domain, ankyrin repeat and PH domain 1)
- FAT1 (FAT atypical cadherin 1)
- ATP1B1 (ATPase Na+/K+ transporting subunit beta 1)
- HNRNPU (heterogeneous nuclear ribonucleoprotein U)
- RNF145 (ring finger protein 145)
- SH3PXD2A (SH3 and PX domains 2A)
- KTN1 (kinectin 1)
- HSPA8 (heat shock protein family A (Hsp70) member 8)
- SUCO (SUN domain containing ossification factor)
- NRCAM (neuronal cell adhesion molecule)
- PTEN (phosphatase and tensin homolog)
- NFATC2 (nuclear factor of activated T cells 2)
- ABCA1 (ATP binding cassette subfamily A member 1)
- CTNNA1 (catenin alpha 1)

Decreased expression (100):
CD55 TIMP3 LAMA5 DPYD FLNB HSPG2 TMSB10 SLCO4A1 RASAL2 IGF2 PDLIM5 HM13 TPT1 IGFBP4 EGR1 ZC3HAV1 RIN2 RPS21 EFHD2 S100A2 MYADM HELZ2 GNAS SIPA1L3 HMGA1
LRRC8A CNTNAP3 TMEM263 DOCK5 RPLP2 SH3BGRL3 DPYSL2 PPDPF IFI44L BCL2L1 IFI6 ITGBL1 ALCAM RIGI ADAMTS6 NTSR1 RPS19 PFN1 THBD RRBP1 ID1 RPL35A FSCN1 GNB1 HMGA2
PRSS23 CDH11 PHLDA1 DDX60L AGO3 MT2A RPL37A LUZP1 RPL26 RABGEF1 TMEM165 ZNFX1 OSMR MARCKS P4HB SHC1 TINAGL1 MECOM RPS13 FBXO11 GPRC5A APOL6 HLA-B IQCJ-SCHIP1 ACTG1
ABI3BP EIF4G3 POLR2A CREBBP RAB2A SLC25A37 RPL35 LAMC2 CAVIN1 C4BPB CDK6 TJP1 MMP14 NECTIN1 ELP4 RAB22A EIF2S2 PMP22 CAV1 BRIP1 NUMB DGKH SLC9A8 NRG1 EFNA5

Gene set: Penfluridol_Hs 766T
Penfluridol perturbation in Hs 766T cell line (Tahoe Therapeutics)
